# BRD-K58347372_-666_MCF7_6.0_h_10.0_um

Organism: Homo sapiens
Source: Harmonizome dataset LINCS L1000 CMAP Signatures of Differentially Expressed Genes for Small Molecules
Set type: small molecule perturbation
Association: gene-small molecule associations by differential expression of gene following small molecule perturbation
Measurement: gene expression by L1000 assay

Increased expression (20):
CD24, CDH3, CEACAM6, COL11A1, CRABP2, DDIT4, EGFL6, HSPA1A, IL1R2, KRT15, MYC, PDXK, PRAME, RCAN1, RGCC, SFRP1, SFRP4, TIMP3, TSC22D3, VAT1

Decreased expression (13):
- 1060P11.3
- ADIRF (adipogenesis regulatory factor)
- CA2 (carbonic anhydrase 2)
- CASP7 (caspase 7)
- CCNF (cyclin F)
- CDKN1B (cyclin dependent kinase inhibitor 1B)
- GJA1 (gap junction protein alpha 1)
- IGHD (immunoglobulin heavy constant delta)
- IGLL3P (immunoglobulin lambda like polypeptide 3, pseudogene)
- NRCAM (neuronal cell adhesion molecule)
- SLC6A8 (solute carrier family 6 member 8)
- SPINK1 (serine peptidase inhibitor Kazal type 1)
- TCIM (transcriptional and immune response regulator)
